# NAA80

Organism: Homo sapiens
Source: CM4AI KOLF21J CRISPRi Gene Perturbation Atlas, Harmonizome

Up-regulated genes (239):
ABI2, ABRAXAS2, ACER1, ACSM2A, ADGRG4, AFG1L, AGTR1, AICDA, ALKBH3, ALOXE3, ANXA13, AQP1, ARHGAP20, ARL5C, ARSF, ASB15, ASB17, ASPA, ATP13A3, B3GNT8, BCO1, BIRC3, BTG4, C13orf46, C1QL3,
C2CD4B, C2orf68, CALHM2, CAP1, CAPN14, CAVIN2, CC2D2B, CCDC102A, CCDC77, CCDC9B, CCL19, CCL5, CCNI2, CD248, CD68, CDH19, CFAP45, CFAP69, CHAC2, CHRNA1, CHRNB2, COPZ2, COX4I2, CREB3L3, CSGALNACT2,
CSNK2A2IP, CSRP3, CSTF3, CTXND1, CXCL14, CYP4F12, DCT, DDX4, DEFB1, DHRSX, DLL4, DOK4, DRC12, DYNC2I1, EDN1, EFCAB12, ELF1, ENPP6, ENTHD1, EPO, F11, FAM163B, FAM237A, FAM237B, FAM240C,
FGF6, FOXC1, FOXG1, FUT3, FZD1, GALNT5, GAREM1, GAS2L2, GH2, GJB3, GLOD5, GOLGA6L10, GOLGA6L9, GP1BB, GPANK1, GPATCH4, GPR17, GPR75, GPRASP2, GYS2, H2BC1, HEATR9, HES7, HID1, HMGB4,
HNRNPCL3, HUS1B, IDO2, IGFL3, IMPG1, ITIH6, KAZALD1, KCNA5, KCNF1, KCNK7, KLHL9, KLK2, LANCL3, LAPTM5, LCN10, LHX2, LILRA4, LRRC20, LY6G6C, MAG, MAP3K7CL, MAPK8IP2, MCUB, MED14, MIOX,
MLLT11, MMGT1, MORC3, MPV17L, MRPL43, MS4A4E, MTMR9, MUSK, MYL3, NES, NFILZ, NFYC, NIM1K, NPC2, NPFF, NR0B1, NTN5, OR2A1, OR2AG1, OR5P3, OTOF, PAX8, PAXBP1, PCBP4, PCDHB10,
PCDHB11, PCGF6, PDK2, PDK4, PENK, PHF10, PHGR1, PIMREG, PKHD1L1, PLA2G2C, PLEK2, PODN, PREX1, PROM1, PRP4K, PRSS38, PTGER1, PTGS2, PTP4A1, PTPN22, RGPD3, RGS11, RNASE6, RNF214, RRAS2,
RUFY2, SAA4, SARDH, SERPINC1, SIGLEC1, SLC24A3, SLC26A9, SLC2A7, SLC45A3, SLC6A12, SLC6A4, SLC9C2, SLCO1C1, SLITRK1, SOAT2, SOWAHA, SP6, SPACA1, SRA1, STK24, STX11, SYAP1, TAF7L, TAS2R19, TASP1,
TAT, TCTN3, TEX29, TEX35, THBS3, THRSP, TLE6, TMEM156, TMEM275, TMPRSS12, TMPRSS15, TMUB2, TNFSF9, TOPAZ1, TOX3, TPRG1L, TRIL, TRIM38, TRIM60, TRIM65, TRIM73, TRIM75, TSACC, TTC9, TTLL13,
UPRT, URGCP, USP18, UTS2B, VIT, WEE2, XPO4, ZFP91, ZGRF1, ZNF148, ZNF217, ZNF722, ZNF831, ZPLD1
